Organism: Rattus norvegicus
Source: Enrichr library TG GATES 2020
Set type: genes differentially expressed in rat or human cells and tissues after a compound
Resource: https://toxico.nibiohn.go.jp/english/

Genes (284):
Mrps2, Thyn1, Fam117b, Csrp1, Timm10b, Cyp17a1, Gstt1, Slc3a2, Wdr89, Klf12, Prlr, Rt1-ec2, Tmco6, Odr4, Naa10, Onecut2, Gas5, Akr7a3, Ccdc66, Zfp654, Ugt2b7, Hexim1, Trub1, Asns, Mcm10,
Aldh1a1, Sik2, Phgdh, Ephb6, Cpt2, Mlec, Pdia4, Nhej1, Cyp1a1, Abcc4, Fkbp11, Lrrc51, Gnai3, Sult2b1, Plcxd2, Mlc1, Eci1, Mrps27, Acot4, Entpd5, Alox15, Hsp90b1, Cimap1b, Mfsd2a, Mdm4,
LOC684841, Pla2g12a, Aldh1l1, Arpp19, Crat, Lgals8, Sez6, Clec4m, Gstm3, Mgst2, Slco1a6, Tsc22d3, Glyctk, Slc25a25, Gadd45a, Foxh1, Ugt2a1, Rgmb, Coq10b, Pdk4, Slc35e3, Ca3, Slc17a3, Aldh1a7, Hibch,
Tenm2, Ermp1, Lyrm9, Dph5, Nemf, Dimt1, Rad23a, Me1, Gyg1, Eeig2, Aspa, Dguok, Ms4a6a, Dnajb9, Gulo, Ssr4, S1pr1, Mgll, Nrg1, Cped1, Slc13a3, Yars2, Irs3, Zdhhc2, Traf6,
Nrep, Comtd1, Pex11a, Hsdl2, Nim1k, Ccng1, Ephx1, Ptprs, Acsm5, Spin2b, Ltc4s, Hdgf, Chac1, Eef1akmt2, Gpam, Pdcl3, Glyatl2, Mbp, Gclc, Acad8, Thg1l, Zfp668, Pip4p2, L3hypdh, Lox,
Hyou1, Tat, Metap1d, Cxcl13, Bud23, Ethe1, Apex1, Lrrfip1, Elovl6, Plekhf1, Bmpr2, Col4a5, Txnrd1, Timm21, Wdr46, Ppp2r1b, Reep6, Nr1i3, H6pd, Abcc3, Odf2l, Ugt2b34l1, Cdkn1a, Fastkd2, Setd4,
B4galt5, Stac3, Tom1l2, Ca2, Reep5, Hsd17b7, Foxa3, R3hdm2, Acot3, Hspa5, Shf, Bdh2, Manba, Apoa4, Glrx3, Irak1, Rexo2, Enc1, Skil, Oaf, Sv2a, Atp6v1d, Mocos, Cyp2j4, Fbxo46,
Olr59, Ca1, Mdm2, Thnsl1, Ugdh, Polr1e, Hsd17b2, Jade1, Ugt2b1, Cavin3, Ppil3, Gstcd, Tfpi, Bhlhe40, Nox4, Cidea, Extl1, Nipal2, Tatdn3, RGD1559600, Gsr, Epha3, Rab30, Chd1l, Nnmt,
Cystm1, Idi1, Mybl1, Fabp7, Rgs4, Mtap, Bcl3, Rcan1, Ipo4, Cyp1a2, Pck2, Kiaa0040, Prmt7, Nol6, Tsku, Vnn1, Lpin1, Ano10, Akr1b15, Anxa7, Creld2, Sesn2, Tefm, Acot2, Pkp2,
RPS4L, Glrx, Cryl1, Dnlz, Crem, Nifk, Cib2, Cyfip2, LOC102550246, Fry, Rsad2, Commd6, Ttn, Sds, Ttc32, Bola3, Rpf2, Abcb1a, LOC102554398, Sox6, Mgat2, Myo5b, Ildr2, Wwc3, Abhd11,
Pde6d, Slc28a2, Gldc, Akr1d1, Gsta3, Rexo1, Pklr, Gstt3, Osgepl1, Ugt2b34, Gnmt, Vxn, Got1, RT1-S3, Mapkapk2, Plxnb1, Ifgga2l1, Slc2a5, Kxd1, Cdc50b, Pdgfrb, Mrps35, Noct, Arhgap24, Coq5,
Acsm2, Lrpprc, Nqo1, Lyrm2, Mgmt, Htatip2, Rrp12, Slc6a6, Ubxn8

Gene set: 14d DTL
